# MCF7 MLN8054 100NM 24H

Organism: Homo sapiens
Source: Enrichr library Sciplex Drug Perturbation Signatures 2025
Set type: genes differentially expressed after treatment with a drug or compound
Resource: https://jaspar.elixir.no/

Up-regulated or higher (500):
AACS, AAK1, ABCC1, ABHD11, ABHD17C, ABHD18, ABHD2, ABL1, ABTB2, ACBD3, ACTN4, ACTR2, ACTR3C, ADAMTS19, ADAR, ADCY9, ADNP, AFF1, AGO2, AK7, AKIRIN1, ANKRD27, ANP32A, APOLD1, APP,
APPBP2, ARF4, ARFGEF1, ARFGEF3, ARHGAP12, ARHGAP24, ARHGEF3, ARID1B, ARIH1, ARL6IP1, ARPP19, ASAP2, ASCC3, ASTN2, ATF7IP2, ATOSA, ATP5MF, ATP6V1H, ATP8B1, ATXN1, ATXN2, AUH, AURKA, AVL9, B3GALNT2,
BAZ1A, BCAS3, BCAS4, BCL7A, BIRC5, BMERB1, BMPR1B, BMPR2, BTBD7, BTBD9, BUD23, BZW2, CA12, CACUL1, CALCR, CAPNS1, CASZ1, CCDC85C, CCDC88C, CCNB1, CCNK, CD24, CD2AP, CDC27, CDC42BPB,
CDPF1, CDYL, CELSR1, CENPE, CEP104, CERS4, CHCHD3, CKS2, CLDN4, CLDN7, CLIP1, CLSTN1, CMIP, CNNM2, CNOT4, CNOT6, COBL, COPE, CRK, CSNK1A1, CST3, CTBP2, CTSD, CUEDC1, CUX1,
CYB561, DAG1, DCAF7, DCLK1, DDB2, DDHD1, DDX56, DHX29, DHX36, DICER1, DLG5, DNAJB6, DNM1L, DNM2, DOCK1, DOCK8, DOCK9, DPP3, DSTYK, DTNA, ECE1, EEF1D, EEIG1, EHMT1, ELF3,
ELOF1, ELP3, EMC7, EPB41L1, EPHA4, EPHB4, EPS8L2, ERBB4, ERC2, ERV3-1, ESR1, ETFA, EVI5, EVL, EXOC4, EXT1, FAM133B, FAM177A1, FAM222B, FAM91A1, FARP1, FBXO42, FBXW7, FGF13, FKBP3,
FLNA, FMN1, FOS, FOXJ3, FOXO3, FRS2, FTSJ3, FUT8, FYCO1, FZR1, GATAD2A, GCFC2, GDF15, GMDS, GNA14, GNAI3, GOPC, GOT2, GPATCH2, GPHN, GPR157, GPRC5A, GRB2, GRINA, GRIPAP1,
GSE1, GSN, GSPT1, GTF2F2, H1-10, H2AC6, H2BC5, HELZ, HNRNPK, HNRNPLL, HSF1, HSP90AA1, ICE2, IDH3G, IER3, IFI6, IGBP1, IGFBP4, IKBIP, INO80D, INTS8, INVS, IPPK, ITCH, ITPKC,
ITSN2, JPT1, JUP, KDM6B, KIAA0513, KIAA0586, KIAA1217, KITLG, KMT2C, KMT2E, KPNA1, KPNA2, KPNA3, KRT18, KRT19, KRT8, KRT80, LAMP1, LARGE1, LASP1, LCOR, LGALS12, LMNA, LRP11, LRSAM1,
LTBP1, MACC1, MACF1, MAP2K2, MAP3K1, MAP3K9, MAP4, MAP4K3, MAPK8, MAPKAP1, MAPKAPK2, MARK2, MARK3, MAST4, MB21D2, MCC, MDM2, MECP2, MED12, MED13L, MED27, MGLL, MICAL3, MIDEAS, MLPH,
MMAB, MOK, MON2, MORF4L2, MPP2, MROH1, MSI2, MTHFD1L, MYADM, MYH9, MYO1B, MYO9A, MYOF, MZT2A, NAA25, NAV1, NBDY, NBPF12, NCOA3, NDE1, NDUFB11, NEMF, NHERF1, NOL6, NOS1AP,
NPIPB4, NPLOC4, NQO1, NSD1, NT5C2, NUP210L, NUP88, OSBPL10, PACSIN2, PAFAH1B1, PAPSS2, PARD6B, PATJ, PBX1, PCNX1, PDE8A, PGPEP1, PHACTR4, PHLDA3, PIAS1, PIK3CB, PIKFYVE, PIP5K1A, PITPNA, PKM,
PLCB1, PLEKHA5, PLEKHA7, PLEKHB2, PLIN3, POLH, POLR3A, POTEF, PPFIA1, PPFIBP1, PPL, PPM1D, PPM1G, PPP1CA, PPP1R13B, PPP2R5E, PPP6R3, PRAG1, PRKCA, PRKX, PRNP, PRR11, PSD3, PSEN1, PSMD13,
PSME4, PTK2, PTPRE, PTPRS, PXMP2, RAB10, RAB1A, RAB21, RAB31, RAB3D, RAD23B, RALGAPA1, RALGAPB, RBM47, RBPMS, RCC1, RCOR1, RERE, REV3L, RFX7, RHPN2, RMDN1, RMND5B, RNASE3, RNF223,
ROBO1, RPL15, RPL18A, RPL19, RPS15, RPS19, RPS6KB1, RRN3, RRP36, RSL1D1, RSU1, RTN4RL1, RXRA, SAMD4A, SCAF11, SCAMP3, SCRIB, SEC31A, SEMA3F, SEMA4B, SENP6, SEPTIN9, SERF2, SERINC5, SESN1,
SESN2, SETD3, SFPQ, SGPP1, SH3GL1, SIAH2, SIK3, SIL1, SIPA1L3, SLC39A11, SLC43A2, SLC7A5, SLC7A6, SLMAP, SMAD3, SMAP1, SMARCA4, SMARCAD1, SMG7, SMURF1, SOX4, SPAG9, SPATA17, SPATS2L, SPOPL,
SPRED2, SPRING1, SRGAP1, SRPK2, ST3GAL1, STARD10, STAT5B, STC1, STC2, STRN3, STUB1, STXBP4, SULF2, SUPT6H, SUSD4, SYT1, SYTL2, TACC2, TACO1, TAF15, TAF3, TAOK1, TATDN1, TBX2, TDRD3,
TDRD7, THSD4, TIAM1, TIGAR, TIMP3, TIPARP, TMED3, TMEM117, TMEM64, TMOD3, TMTC3, TNKS2, TNRC18, TOB1, TOP1, TOP2A, TPD52, TPD52L1, TPM1, TPM4, TPX2, TRAF3, TRPM7, TSC22D2, TSPAN15,
TTC1, TTC23, TUBA1C, TYW1, TYW1B, UBAP2, UBE2D2, UBE2D3, UBE2H, UBE2R2, UBE3C, UBL4A, UBN1, UBP1, UBR2, UBR5, UGDH, UHMK1, UNC13B, USP15, USP32, USP39, VAC14, VAV3, VMP1,
WASHC2C, WASL, WDPCP, WDR20, WDR26, WDR33, WDR45B, WSB1, WWC1, WWP1, WWP2, YWHAG, YY1, ZBTB11, ZC3HAV1, ZDHHC7, ZFAND3, ZFR, ZMIZ1, ZNF124, ZNF609, ZNF644, ZNF786, ZNRF1, ZSWIM6

Down-regulated or lower (498):
ABR, ADPGK, AFDN, AFF4, AGPAT5, AGR2, AHNAK, AKAP11, AKAP13, AKAP9, ALCAM, AMZ1, ANK3, ANKIB1, ANKRD11, ANKRD26, ANKS1B, ANP32B, AOPEP, AP2B1, APBB2, AREG, ARHGAP21, ARHGAP35, ARHGAP5,
ARID2, ARL15, ARL8B, ARPC2, ARSG, ASH1L, ATAD2, ATAD2B, ATP2B1, ATP5F1A, ATP6V1G1, ATP9A, BASP1, BAZ1B, BBX, BCAP31, BCAS1, BDP1, BIRC6, BLM, BLTP2, BMP7, BPTF, BRCA1, BRCA2,
BRD4, BRIP1, BSG, BTRC, CACNG4, CADM1, CADPS2, CALR, CAMSAP2, CANX, CASK, CASP8AP2, CBX5, CCDC170, CCSER1, CD63, CD81, CDC42BPA, CDC42SE2, CDC73, CDIPT, CDK19, CDK5RAP2, CDK6, CDV3,
CENPP, CEP350, CFAP44, CHD4, CHD6, CHD7, CHEK2, CLDN3, CLIC1, CLTC, CMSS1, COA1, COL4A5, COX6A1, CRYBG1, CTCF, CUL4B, CYRIB, DCBLD2, DCDC2, DDX6, DENND1A, DEPDC5, DHTKD1, DIP2C,
DLC1, DLGAP3, DMTF1, DNAJC1, DNAJC11, DNMT1, DOCK4, DSCAM, DSG2, DSPP, DUT, ECPAS, EEF1A2, EIF2AK2, EIF4B, EIF4G1, EIF4G3, ELAPOR1, ELF2, ELOVL2, ELOVL6, ELP2, EML5, EMP2, ENO1,
ENOSF1, EPHA7, EPS15, ERBIN, ERGIC1, ERGIC2, ERO1A, ESYT1, EXOC6B, EYA2, FAM120C, FAM234A, FANCA, FANCC, FANCD2, FANCI, FBP1, FDPS, FGF12, FHIP1A, FOXP1, FREM2, FUBP3, GATA3, GFPT1,
GGA2, GINS1, GLG1, GNAQ, GNAS, GNGT1, GOLGA4, GOLGB1, GOLPH3L, GPATCH8, GPBP1, GREB1, GRHL2, GRN, GTF2IRD1, HACD3, HDAC8, HDGF, HDLBP, HECW2, HELLS, HIF1A, HIP1, HIVEP3, HMCN1,
HMGCS1, HMGN1, HNRNPAB, HNRNPC, HNRNPU, HNRNPUL1, HSP90B1, HSPH1, HUWE1, ILF3, IMMP2L, INO80, INPP4B, IQANK1, IQGAP1, ITGB4, ITPRID2, JMY, KAT6B, KDELR1, KDM5A, KIAA1958, KRCC1, LAPTM4A, LAPTM4B,
LARP1, LGALS3, LGALS3BP, LIMS1, LNPEP, LRBA, LRIF1, LRP10, LRPAP1, LY6E, LYPD6, MACROD2, MAGED2, MALRD1, MAML3, MAP3K2, MAP3K20, MAP3K4, MAP4K5, MAP7, MASTL, MBOAT7, MBTPS1, MCM6, MCM8,
MDGA2, MIB1, MIPOL1, MIS18BP1, MKI67, MLLT3, MRPL13, MRTFB, MTR, MUSK, MYBL1, MYCBP2, MYH14, MYO1D, MYO5C, MZT2B, NAALADL2, NBEAL1, NCAPG2, NCKAP5, NDUFAF6, NECAB1, NECTIN2, NFIB, NHS,
NHSL1, NIPAL2, NIPBL, NKTR, NMD3, NOP58, NOTCH2, NPC2, NPDC1, NPM1, NR2F2, NRCAM, NRG3, NRIP1, NRP1, NUP107, NUP98, NVL, ODR4, OFD1, OGA, OPA3, ORC5, PABPC1, PACS1,
PBX3, PCED1B, PCNT, PCYOX1, PDCD4, PDE7A, PDIA6, PDS5B, PDXK, PDZD8, PDZRN3, PEAK1, PERP, PFKL, PGRMC1, PHF21A, PHF3, PHIP, PHTF1, PHTF2, PLCB4, PLXDC2, PMEPA1, PMS1, PNISR,
POLK, PPIB, PPP1R12B, PPP3CA, PPP4R1, PRC1, PRKDC, PRLR, PRPF6, PRRC2B, PRRC2C, PSMD6, PTBP2, PTMA, PTPRA, PTPRF, PTPRK, PTTG1IP, PUM2, QSER1, RAB22A, RABGAP1, RACK1, RAD18, RAD51B,
RALGAPA2, RALY, RBL1, RDX, RFWD3, RGS6, RHOBTB3, RMND1, RNASE1, RNF115, RNF130, RNF24, ROCK1, RPL10A, RPL12, RPL13A, RPL18, RPL27, RPL29, RPL3, RPL30, RPL31, RPL34, RPL35, RPL35A,
RPL36A, RPL37, RPL37A, RPL7A, RPL8, RPLP0, RPRD2, RPS10, RPS16, RPS2, RPS20, RPS3, RPS4X, RPS5, RPS6, RPS7, RPS8, RPS9, RTN3, RTN4, RUSC2, SACK1B, SATB2, SCARB2, SCD,
SCUBE2, SDK1, SEC11A, SELENOI, SEMA3C, SET, SETBP1, SF3B3, SFTPA2, SFXN2, SH3BGRL, SIDT1, SLC19A1, SLC1A5, SLC24A3, SLC25A13, SLC2A10, SLC38A1, SLC38A2, SLC39A6, SLC44A1, SLC44A2, SLC7A2, SLF2, SMARCC2,
SMCHD1, SMG1, SMYD3, SNRNP200, SPIDR, SPPL2A, SPPL3, SPTSSB, SQLE, SREBF2, SRP54, SRRM1, SRRM2, SSBP2, SSR1, STAG2, STAT1, STAU2, STIM2, STK24, STOX2, SUCO, SUPT16H, SYCP2, SYNE2,
SYTL4, TANC2, TBC1D2B, TBCD, TBL1XR1, TCERG1, TENM3, TET2, TEX2, TFF1, TGOLN2, THOC2, THRB, TICRR, TMBIM6, TMCC1, TMEM150C, TMEM192, TMPO, TMSB10, TMTC2, TNK2, TNRC6B, TOP6BL, TP53BP1,
TPM3, TPR, TPT1, TRIM33, TRIM37, TRIM56, TRIP11, TRIQK, TTC3, TUBA1B, TUBB, TUBD1, TUFM, TXN2, TXNDC12, TXNIP, UBA2, UBE2E2, UBE2M, UBXN4, UCP2, UGGT1, UNK, UQCRC1, URI1,
USP34, USP8, UTRN, UVRAG, VPS13A, VTI1A, WDHD1, WDR70, WWOX, XRCC2, XRCC5, XRN1, YWHAB, YWHAZ, ZFHX3, ZFP36L2, ZMYM4, ZMYND8, ZNF106, ZNF518A, ZNF638, ZNF785, ZNRF2
